# Neratinib (maleate)_HCT15

Organism: Homo sapiens
Source: Harmonizome dataset Tahoe Therapeutics Tahoe 100M Perturbation Atlas
Set type: drug perturbation
Association: gene-drug perturbation associations by differential expression of gene following drug perturbation
Measurement: gene expression by RNA-seq

Neratinib (maleate) perturbation in HCT15 cell line (Tahoe Therapeutics)

Increased expression (100):
- GAPDH (glyceraldehyde-3-phosphate dehydrogenase)
- AHNAK (AHNAK nucleoprotein)
- SCD (stearoyl-CoA desaturase)
- PCBP2 (poly(rC) binding protein 2)
- P4HB (prolyl 4-hydroxylase subunit beta)
- EEF2 (eukaryotic translation elongation factor 2)
- P4HA1 (prolyl 4-hydroxylase subunit alpha 1)
- ENO1 (enolase 1)
- EZR (ezrin)
- MYH9 (myosin heavy chain 9)
- SLC2A3 (solute carrier family 2 member 3)
- FTL (ferritin light chain)
- LOC112694756 (uncharaterized LOC112694756)
- LDHA (lactate dehydrogenase A)
- PLEC (plectin)
- SLC7A11 (solute carrier family 7 member 11)
- APLP2 (amyloid beta precursor like protein 2)
- PLOD2 (procollagen-lysine,2-oxoglutarate 5-dioxygenase 2)
- PGK1 (phosphoglycerate kinase 1)
- KLF6 (KLF transcription factor 6)
- BNIP3L (BCL2 interacting protein 3 like)
- CTBP2 (C-terminal binding protein 2)
- EIF4G2 (eukaryotic translation initiation factor 4 gamma 2)
- GBE1 (1,4-alpha-glucan branching enzyme 1)
- RIOK3 (RIO kinase 3)
- HELZ (helicase with zinc finger)
- VEGFA (vascular endothelial growth factor A)
- ASNS (asparagine synthetase (glutamine-hydrolyzing))
- PPP1R15A (protein phosphatase 1 regulatory subunit 15A)
- EIF1 (eukaryotic translation initiation factor 1)
- BRD2 (bromodomain containing 2)
- TXNIP (thioredoxin interacting protein)
- DDIT4 (DNA damage inducible transcript 4)
- KTN1 (kinectin 1)
- GARS1 (glycyl-tRNA synthetase 1)
- RPS18 (ribosomal protein S18)
- RNF24 (ring finger protein 24)
- SNX9 (sorting nexin 9)
- ATF4 (activating transcription factor 4)
- ANKRD12 (ankyrin repeat domain 12)
- HSPA9 (heat shock protein family A (Hsp70) member 9)
- HSP90AB1 (heat shock protein 90 alpha family class B member 1)
- MATR3 (matrin 3)
- RPL3 (ribosomal protein L3)
- ERO1A (endoplasmic reticulum oxidoreductase 1 alpha)
- SEPTIN9 (septin 9)
- SLC2A1 (solute carrier family 2 member 1)
- DIAPH1 (diaphanous related formin 1)
- MTHFD2 (methylenetetrahydrofolate dehydrogenase (NADP+ dependent) 2, methenyltetrahydrofolate cyclohydrolase)
- SPTAN1 (spectrin alpha, non-erythrocytic 1)
- FOXO3 (forkhead box O3)
- CANX (calnexin)
- TXNRD1 (thioredoxin reductase 1)
- KRT19 (keratin 19)
- NPEPPS (aminopeptidase puromycin sensitive)
- AEBP2 (AE binding protein 2)
- RAB3GAP1 (RAB3 GTPase activating protein catalytic subunit 1)
- DSPP (dentin sialophosphoprotein)
- RBPJ (recombination signal binding protein for immunoglobulin kappa J region)
- RHOA (ras homolog family member A)
- KMT2C (lysine methyltransferase 2C)
- N4BP2L2 (NEDD4 binding protein 2 like 2)
- RNF213 (ring finger protein 213)
- YWHAZ (tyrosine 3-monooxygenase/tryptophan 5-monooxygenase activation protein zeta)
- PFKP (phosphofructokinase, platelet)
- NDRG1 (N-myc downstream regulated 1)
- KMT2E (lysine methyltransferase 2E (inactive))
- MYH14 (myosin heavy chain 14)
- ITGA2 (integrin subunit alpha 2)
- PARD3 (par-3 family cell polarity regulator)
- ITGA3 (integrin subunit alpha 3)
- SETD5 (SET domain containing 5)
- WAC (WW domain containing adaptor with coiled-coil)
- MAP3K2 (mitogen-activated protein kinase kinase kinase 2)
- SREBF2 (sterol regulatory element binding transcription factor 2)
- CDK19 (cyclin dependent kinase 19)
- UBA6 (ubiquitin like modifier activating enzyme 6)
- HILPDA (hypoxia inducible lipid droplet associated)
- MARK3 (microtubule affinity regulating kinase 3)
- FHIP1A (FHF complex subunit HOOK interacting protein 1A)
- EGLN1 (egl-9 family hypoxia inducible factor 1)
- PFKFB3 (6-phosphofructo-2-kinase/fructose-2,6-biphosphatase 3)
- ARHGEF12 (Rho guanine nucleotide exchange factor 12)
- PLAUR (plasminogen activator, urokinase receptor)
- ERC2 (ELKS/RAB6-interacting/CAST family member 2)
- WDR45B (WD repeat domain 45B)
- RNMT (RNA guanine-7 methyltransferase)
- UBC (ubiquitin C)
- NUP58 (nucleoporin 58)
- MAP1LC3B (microtubule associated protein 1 light chain 3 beta)
- FTH1 (ferritin heavy chain 1)
- B2M (beta-2-microglobulin)
- RAB6A (RAB6A, member RAS oncogene family)
- PICALM (phosphatidylinositol binding clathrin assembly protein)
- SFTPA2 (surfactant protein A2)
- PKM (pyruvate kinase M1/2)
- IQGAP1 (IQ motif containing GTPase activating protein 1)
- KIDINS220 (kinase D interacting substrate 220)
- UBA2 (ubiquitin like modifier activating enzyme 2)
- KDM2A (lysine demethylase 2A)

Decreased expression (100):
PTMA, FAT1, HSP90AA1, TPT1, TMSB10, HNRNPA2B1, MKI67, NFAT5, RAD51B, HSPA5, SEC31A, ARF4, HNRNPH1, RPS24, SERINC5, RPL35A, CENPF, WWOX, INTS6, FNDC3B, DIAPH3, MON2, HMGA2, DCBLD2, RRM2,
ANKRD17, ASPM, LCORL, SMYD3, HNRNPK, HMGB1, TAS2R14, RPLP2, APBB2, FRMD5, GMDS, MSI2, VCL, ANKHD1, PRKDC, TMEM263, RAB1A, TUBB4B, SLC38A2, SCLT1, PHLDA1, CALU, EREG, SPIDR, TOP2A,
TBC1D4, RBBP6, RPS27A, PTPRK, ARL6IP1, SIPA1L1, HSPD1, SMC4, HMGB2, RPS21, SLC25A37, SEC24D, FUS, DDX5, UBE2E2, NSD2, RPL12, ANLN, RRBP1, TBC1D22A, TENM3, SLC12A2, HM13, RPL34, ILF3,
HELLS, RPS23, YWHAB, REV3L, NF1, SATB2, OSBP, ATP2A2, NT5DC3, CADPS, RNF43, SRP72, TCERG1, TUBB, MT2A, CD2AP, EIF4G3, NAA15, ECT2, KIAA1958, ATAD2, RPL26, TRA2B, TUBA1B, CCT4
